# SU-1498

Organism: Homo sapiens
Source: Enrichr library LINCS L1000 Chem Pert Consensus Sigs
Set type: genes differentially expressed after treatment with a drug or compound
Resource: https://maayanlab.cloud/sigcom-lincs/#/Download

Up-regulated or higher (240):
MDK, STN1, UPP1, COL10A1, ACTN1, SLC25A37, FXYD5, CHIT1, GPC1, VEGFA, THY1, MT1X, KDELR3, LOXL2, PSPH, SORD, CKAP4, DNASE1L1, EIF4EBP1, NMRK1, PLSCR3, PITX1, MLPH, VAT1, LTBP1,
PHLDA1, SLC12A8, FABP5, CXCL8, FAM162A, PKIA, IGLL1, TNFAIP2, CSAD, CYB561, CHPT1, ENPP1, CNOT4, XBP1, DPYSL3, GPATCH8, RGS4, SPR, MATN2, LXN, NPDC1, CYBA, TNNT1, PDLIM4, NUPR1,
COL16A1, EDNRA, COTL1, PHGDH, GDF15, INHBA, RNASET2, OXA1L, PEX11A, GAS1, XPOT, STC1, CHI3L2, PDGFRL, IMPDH1, CHST15, STEAP3, COL6A1, ISL1, STT3A, NQO1, SRPX2, BMP4, MUC5AC, TRIM16,
TSPO, COL11A1, GREM1, AASS, CFD, DDIT4, PSAT1, PSD3, NEFH, S100P, MYO1B, WNT5A, PIEZO1, GLT8D2, LAMB1, HK2, ZFPM2, FN1, ARMCX2, CREB3L1, AGR2, SPATS2L, CD99, THBS4, CYP27B1,
MFAP2, PABPC4, NELL2, PLAT, PCK2, COL5A2, MDFIC, MT1M, CHAC1, SLC7A5, TFPI2, SRPX, FLNB, EEF1AKMT3, CSGALNACT1, TPBG, ADCY1, EIF2S2, IFRD1, FKBP10, FKBP11, ASNS, CD58, DUSP6, ASAP2,
CBS, CDK4, CEMIP, SLC39A4, CNN2, STC2, CTH, LOX, ANXA1, STEAP1, SOX10, WWTR1, TWIST1, TMEM230, GULP1, DACT1, FLNA, BACE2, AEBP1, PDE8B, AHNAK2, ATRX, LTA4H, CTNNB1, EFEMP1,
SRPRA, ADGRG6, MT1H, TNFRSF10B, SHMT2, ANXA3, MTHFD2, NAMPT, COLEC12, NBL1, PTX3, OPHN1, TM4SF1, SFRP4, TGFB1I1, PSCA, CHL1, SHC1, SLC2A3, F3, ATF4, NME4, DUOX2, SLC7A11, ARHGEF2,
LAMA4, SLC75A1, PGLS, PUS7, GPRC5A, FSCN1, ARPC1A, ATP1A1, EPB41L1, LY86, FCGBP, SLC39A14, VPS28, WASHC4, ARPC1B, LARP6, BHLHE41, ANXA10, TCN1, KRT15, DLD, LARP1, BASP1, IFRD2, HERPUD1,
PYCARD, MKNK2, PYCR1, SPATA20, TSPAN31, ARL1, SLC2A10, NID2, SLC6A14, GFPT2, KCNN4, TFF1, HPRT1, ACAT2, SH3YL1, ZSCAN18, COG7, MYH9, ADSL, DOK5, PACSIN3, PLS3, BNC2, DDIT3, PLXNB2,
IFITM3, CCNG1, MXRA8, BGN, METTL1, MMP9, COL5A1, CLIC1, ERP29, MAMLD1, PXDN, GPM6B, GAP43, CRABP2, TUBB6

Down-regulated or lower (247):
ABCB1, ABCC4, ABCF1, ACKR1, ACSL5, ADAMTS1, ADH1B, ADO, AIM2, AKR1C3, ALDH1A1, APMAP, AQP1, AQP3, ARAP2, AREG, ARHGEF3, ARID4B, ARL5A, ARL8B, ARPC5L, ATP1B1, ATP5PF, ATP6V0D1, BHMT2,
BMI1, BTG2, C1QA, C1QB, C1S, CCDC69, CCL13, CCL18, CCL19, CCL4, CCL5, CD163, CD209, CD52, CD8A, CDH6, CDHR1, CERS6, CES1, CFTR, CHD8, CHORDC1, CIAO3, CIT, CKAP2,
CKS2, CLEC10A, CLEC3B, CLIC5, CLP1, CLTB, CLU, COMMD8, COX6C, CP, CPA3, CPB1, CSF1R, CST6, CST7, CTSC, CTSV, CXCL10, CXCL11, CXCL13, CXCL14, CXCL9, CYB5A, DAB2, DACH1,
DEFB1, E2F2, EGR1, EGR2, EIF5B, EMX2, EPN2, ERBB4, ERMP1, F13A1, FCER1G, FGF9, FGL2, FILIP1L, FMO3, FNTA, FXYD2, GBP1, GEM, GNLY, GPM6A, GPX3, GZMA, GZMB, GZMH,
HBB, HDAC9, HLA-DQB1, HMGCR, HMGCS1, HMGN3, HNMT, HOPX, HOXB2, HOXB5, HOXB6, HOXB7, HPGD, HSPB8, HYAL1, ID2, IDI1, IDO1, IFI27, IL17RB, IL18, IL32, IP6K2, ISCA1, KAT6A,
KCTD5, KIF5B, KIF5C, KLK5, KLRK1, KMO, KRAS, KRT1, KRT2, KRT23, LAP3, LAPTM4B, LBH, LEPROTL1, LGR5, LSM1, LSM5, LYPLA1, LYVE1, MAOA, MAOB, MCOLN1, MED17, MEIS1, MFAP3L,
MKNK1, MMP7, MRPS16, MS4A4A, MTMR6, MYB, NCALD, NGRN, NKG7, NMT2, NRGN, NSL1, PCK1, PCSK6, PDHX, PDZK1, PDZK1IP1, PIK3R1, PLA1A, PLCB1, PLCL2, PLEKHB2, PLN, PPM1D, PRF1,
PROM1, PRPF40A, PSMD14, PSMD3, PSTPIP2, RAD23B, RAP2A, RASGRP1, RBM3, RGL1, RGS2, RNASE1, RPIA, RRP15, RTP4, RYBP, S100A8, S100A9, SAMSN1, SAP18, SCGB1D2, SCGB2A2, SELENOP, SERHL2, SERPINB2,
SERPING1, SERPINI1, SESN1, SETBP1, SFTPB, SIGLEC1, SLC26A3, SLC30A1, SLC3A1, SMAD7, SMG8, SMPDL3A, SOCS1, SP3, SPARCL1, SPON1, SPRR1B, STAB1, STARD7, STK26, STK39, SUB1, SUV39H1, TBX2, TFAM,
TFEC, TGM2, THAP12, TIMM17A, TMEM70, TNFAIP8, TPSAB1, TPSB2, TPST2, TUBA4A, TXNDC9, VSIG4, VTCN1, WT1, XCL1, ZBTB16, ZBTB18, ZCCHC10, ZCCHC2, ZNF22, ZNF410, ZNF468
